Organism: Homo sapiens
Source: Enrichr library LINCS L1000 Chem Pert
Set type: genes differentially expressed after treatment with a drug or compound
Resource: https://clue.io/

Up-regulated or higher (38):
- ACSL3 (acyl-CoA synthetase long chain family member 3)
- AURKA (aurora kinase A)
- CDC20 (cell division cycle 20)
- CDKN1B (cyclin dependent kinase inhibitor 1B)
- CDKN3 (cyclin dependent kinase inhibitor 3)
- CHI3L1 (chitinase 3 like 1)
- COL4A6 (collagen type IV alpha 6 chain)
- CPS1 (carbamoyl-phosphate synthase 1)
- CXADR (CXADR cell adhesion molecule)
- DDIT4 (DNA damage inducible transcript 4)
- DDX3Y (DEAD-box helicase 3 Y-linked)
- DPYSL3 (dihydropyrimidinase like 3)
- DST (dystonin)
- EFEMP1 (EGF-like fibulin extracellular matrix protein 1)
- GPR37 (G protein-coupled receptor 37)
- HMGCR (3-hydroxy-3-methylglutaryl-CoA reductase)
- HMGCS1 (3-hydroxy-3-methylglutaryl-CoA synthase 1)
- HOPX (HOP homeobox)
- HS2ST1 (heparan sulfate 2-O-sulfotransferase 1)
- HTRA1 (HtrA serine peptidase 1)
- INSIG1 (insulin induced gene 1)
- KDM3A (lysine demethylase 3A)
- KDM5D (lysine demethylase 5D)
- KIF20A (kinesin family member 20A)
- LDLR (low density lipoprotein receptor)
- MEIS2 (Meis homeobox 2)
- PRDX4 (peroxiredoxin 4)
- PSRC1 (proline and serine rich coiled-coil 1)
- PTPRZ1 (protein tyrosine phosphatase receptor type Z1)
- PTTG1 (PTTG1 regulator of sister chromatid separation, securin)
- RGS2 (regulator of G protein signaling 2)
- SCD (stearoyl-CoA desaturase)
- SCML1 (Scm polycomb group protein like 1)
- SLC38A1 (solute carrier family 38 member 1)
- SQLE (squalene epoxidase)
- SYNM (synemin)
- TSC22D3 (TSC22 domain family member 3)
- TUBB2A (tubulin beta 2A class IIa)

Down-regulated or lower (56):
ABR ACOT7 ADAMTS1 AOC1 ARPC1B BACE2 BAMBI CAPN1 CCL19 CD24 CD59 CHGB CLU COMP CRISP3 DUSP5 EDNRA EHD3 ENPP2 FGFR3 GALNT12 GATA2 GNAS HLA-DPA1 HLA-DRA
IGHM IL6 JAG1 KLF4 LEF1 LPXN LTF MAT2A MMP9 MYC NRN1 OLFM4 PDGFA PRRX1 PTGDS S100P SERPINA1 SLC20A1 SLC3A1 SLPI SNAP25 SORBS2 SOX9 TCF4 TCN1
TFPI2 TGM2 THBD TLR4 TSKU ZEB2

Gene list: LJP006 LNCAP 3H-AZD-7762-10
